Gene list: CRCGN015_MCF10A.TP53.M_24H:L24
Species: Homo sapiens
Database: Harmonizome dataset Carcinogenome Chemical Perturbation Carcinogenicity Signatures
Description: carbon-tetrachloride 10.92 um perturbation at 24 h in MCF10A.TP53.M (Carcinogenome)
Set type: small molecule perturbation
Association: gene-small molecule perturbation associations by differential expression of gene following small molecule perturbation
Measurement: gene expression by L1000 assay

Increased expression (18):
- INTS3 (integrator complex subunit 3)
- STAP2 (signal transducing adaptor family member 2)
- NOSIP (nitric oxide synthase interacting protein)
- SNX11 (sorting nexin 11)
- CNRIP1 (cannabinoid receptor interacting protein 1)
- BDH1 (3-hydroxybutyrate dehydrogenase 1)
- DENND2D (DENN domain containing 2D)
- KDM5D (lysine demethylase 5D)
- EVL (Enah/Vasp-like)
- SOCS2 (suppressor of cytokine signaling 2)
- DDX3Y (DEAD-box helicase 3 Y-linked)
- COG2 (component of oligomeric golgi complex 2)
- EIF1AY (eukaryotic translation initiation factor 1A Y-linked)
- SCAND1 (SCAN domain containing 1)
- CNPY3 (canopy FGF signaling regulator 3)
- CAPN1 (calpain 1)
- ECSIT (ECSIT signaling integrator)
- FCER2 (Fc epsilon receptor II)

Decreased expression (18):
TSPAN4, RNF167, KIF14, MSN, LSM5, IGFBP7, SMC1A, RGS2, EZH2, KDM3A, ZRSR2, TAC1, MTERF3, CORO1A, NGRN, FGF4, MICB, KDM5C
